Gene set: CPC014 HEPG2 6H-gr-231-10.0
Species: Homo sapiens
Database: Enrichr library LINCS L1000 Chem Pert
Set type: genes differentially expressed after treatment with a drug or compound
Resource: https://clue.io/

Up-regulated or higher (89):
ABCA6, AGL, AKAP13, AKIRIN2-AS1, AKR1A1, AKR1C1, AOX1, AP1S1, ATP6V0A1, ATP6V1D, BCAT2, BEST2, BFSP1, BICD1, BIN3-IT1, BMAL1, C10orf95, CACTIN, CCNC, CD44, CDC42, CDX1, CHML, CHMP4A, CLCNKB,
CMPK1, CPNE3, CTSE, DDX31, DGAT1, DICER1, DKK3, DSN1, DVL1, EIF3G, EPHA3, FSD1, GBE1, GNA11, HEMK1, HNRNPDL, INF2, INO80B, ITIH3, ITIH4, ITPR1, KARS1, KCNK15, KCTD14, KERA,
KRT4, LEPR, MAP2K6, MPP3, MRPL40, MS4A4A, NEU2, NPAS2, NPM1, NPRL3, NR4A2, OAT, ODAD2, ORC1, OSBPL7, PGRMC1, PPP2R5D, PRPF18, PTMA, PTPRC, PTPRF, RAB11FIP2, SEC23A, SLCO5A1, SRCAP,
STMN1, TNFRSF25, UBR7, WWOX, ZC3H7B, ZNF10, ZNF783, ZNF787, ZNF79, ZNHIT2, ZNHIT3, ZNHIT6, ZSCAN18, ZSCAN2

Down-regulated or lower (87):
PRKAR1A, MACF1, CA12, RFX1, CASP10, PKLR, EFCAB11, JUN, EIF1AX, PTPRF, DPT, TLR5, CCR9, GABBR2, GMFB, ABCG1, PLXDC1, CD8A, DAP, ACTB, RREB1, ATF4, CAPN10, PTPN22, SLC27A3,
EID1, CREM, SMYD3, NRP1, IDS, SIKE1, EDA2R, SSTR3, ARHGEF3, BRD4, EPAS1, ARL2BP, CELA2B, REEP4, CD86, CDK16, ANO10, RNASEH2A, LINC01565, PLXNA1, ASPH, GOLGB1, ADCK2, SMG7-AS1, GRM1,
GPATCH8, SLC22A1, DSG2, RPL18, CD164, GNAT1, HLF, NALF2, NMT1, ABCF3, ANO1, STAMBP, GRIP2, RGS5, NUP188, GATA3, GTF2E2, GFER, CLN5, RHEB, ABAT, HCN2, PTK2B, REX1BD, RPA1,
ADM, GP2, ARHGAP35, NQO2, ATP2C1, SLC3A2, PPP1R17, ANO2, NPEPL1, TMEM109, PYY, CCL19
